Organism: Homo sapiens
Source: Enrichr library LINCS L1000 Chem Pert Consensus Sigs
Set type: genes differentially expressed after treatment with a drug or compound
Resource: https://maayanlab.cloud/sigcom-lincs/#/Download

Up-regulated or higher (246):
LPXN, DNAJA3, RASGRP3, PLAT, HLA-DOB, TAGLN2, GPATCH8, LYPD3, FBXO28, ADAM19, SERPINB5, MAOB, STK17A, GNA13, SPRR1B, PARP4, PLS3, PHTF2, EPB41L2, CA12, HAMP, CEACAM5, GNAS, ATP2B4, INPP5F,
RBM34, NPTX1, FBP1, PRAME, ACP5, TIMP2, COLEC12, GTPBP8, LAMA2, EMP3, DAPK1, LGALS1, TRAM1, S100A2, JPT1, HSPB8, ITM2C, PERP, NRN1, RUNX1, MX2, SLC16A1, CARD8, TSPAN3, TMEM50B,
SEMA5A, PRSS12, MYH10, PNMA2, ANXA6, HLA-DQA1, MET, ZWILCH, IFI16, MYD88, ECM1, LAMB1, NRGN, PAPSS2, SPARC, AVPI1, MAN1C1, NMRK1, AREG, ITGBL1, ENGASE, ECI2, SPATS2L, KIAA0040, EIF5A,
AHCYL2, THBS1, ISCU, MOXD1, IL27RA, PTCH1, TRIP6, DKK3, IL2RB, TSPAN1, TMEM255A, PIEZO1, SNX10, EXOSC4, CD99, RAP1B, CCL2, CANT1, FAM117A, KRT14, KLHDC8A, GPRC5A, IFIH1, CSK, TGFA,
ST3GAL5, IFIT1, ATP6V1A, OGDHL, PDGFRA, SMARCA2, SLC1A1, FTSJ3, NCK1, OAS1, SMAGP, CX3CR1, NBPF10, FGF1, TOP1, ZCCHC24, DONSON, FAM3C, STEAP3, CYP1A1, FRZB, JAM3, KCNN4, CHST2, SERPINB6,
CXCL14, CD83, XPNPEP1, IFI30, AMZ2, TSPAN4, LSM5, ITPRID2, ARHGEF6, NEDD9, SPRED2, FUS, P4HA1, ANP32E, GALNT6, CAPN3, GDF15, LAMP5, GNPTAB, IFI27, RHOC, PRF1, DCXR, P3H2, RGS1,
PAMR1, F2R, MIA, ZNF106, GM2A, TMEM45A, DRC9, GOLIM4, IL2RG, RGS4, CSTA, LRRC17, SERPINA3, PDLIM2, KMO, SLC4A4, GNG11, EHD3, COL9A3, GZMH, DSP, HSPA8, CTSK, TFPI, BTG2,
ANXA10, ADD3, AKAP12, ADORA2B, NT5E, NUDT11, GYPC, RAB29, CEACAM6, HOPX, FOXF2, SERPINE2, LTBP1, SGK1, BHMT, PIEZO2, SLC16A4, LILRA4, PSMG1, HEY1, FABP5, PRKAR2B, LAMP3, VNN1, CRELD2,
CHST12, HOXB7, OSBPL3, DKK1, IL6ST, AQP3, NPRL2, VIM, DMBT1, ATG3, FEZ1, SH3BGRL3, THBS2, DEGS1, SIRT3, SFTPD, SLC39A8, P2RX5, S100A10, PMP22, TFPI2, KLHDC2, MYBL1, ANKMY2, CTSH,
DIPK1A, FKBP11, KRT13, PPP1R3C, ADM, CLTB, ISG15, NVL, IFI6, LOXL2, CDC25B, ITM2A, TUBB2B, COTL1, GOLGA8H, TIMP3, QSOX1, IGFBP6, GALNT10, SLC20A1, LEFTY1

Down-regulated or lower (248):
AADAC, ABCB1, ABCC2, ABLIM1, ACACA, ACKR3, ACSL1, ACTN1, ADIPOQ, AFP, AKR1B10, AKR1C1, AKR1C2, AKR1C3, ALDH1A1, ALDH3A1, ALDH3B2, APOA1, APOA4, APOB, APOBEC3B, APOC3, ASPH, ATP6V1D, ATXN7L3B,
AUTS2, AZGP1, AZU1, BASP1, BPI, CADPS2, CALB2, CARTPT, CCNB2, CD36, CDC20, CDC42, CEACAM8, CERK, CFB, CFD, CHAC1, CHGA, CHGB, CHN1, CHPT1, CHRDL1, CIDEC, CKS1B, CKS2,
CLC, CLDN8, CLGN, CLU, COL15A1, COL1A1, COL1A2, COQ8A, CORO1A, COX7B, CPA3, CPE, CPS1, CRISP3, CRK, CTNNA2, CTNND1, CTSG, CXCL5, CYB561, CYP4F3, DCLK1, DEFA4, DEFA5, DEPTOR,
DFFA, DLK1, DPT, EFR3A, ELANE, ENPP2, EPB41L4B, EPHA4, EPHB2, EPHX2, FGB, FGG, FHIT, FHL1, FOLR1, G0S2, GAB2, GABRE, GAS1, GBP1, GCH1, GCNT1, GLUD1, GNA11, GRIA2,
GSTA1, HDAC4, HEBP2, HMGCS2, HNRNPH2, HP, IGF1, IL15, IL1R1, INHBB, INSM1, INSR, IRS2, ISOC1, KBTBD11, KCNK3, KHDRBS3, KLK6, KMT5B, KRT23, KRT7, KRT81, KYNU, LAPTM4B, LBP,
LDB3, LIMCH1, LRIG1, LRPPRC, LTF, LYZ, MAFB, MAGED2, MAMLD1, MAP7, MCAM, MCTP1, MED28, MEOX1, MGAM, MGMT, MMP10, MNDA, MPO, MPPED2, MRPL48, MS4A3, MYO5C, NACC2, NBEA,
NDRG1, NEFH, NFIB, NME4, NMNAT2, NRCAM, NTS, NUDT15, NUMA1, NXN, OLFML2B, PAFAH1B1, PAK1, PCK1, PCP4, PCSK1, PDE10A, PDE8B, PDK4, PDZK1, PFN2, PHYH, PLA2G2A, PLIN1, PLVAP,
PLXNC1, PRG2, PRTN3, PUF60, PYGM, QDPR, QPCT, RAI2, RBP1, REG3A, RERE, RETN, RGS5, RNASE2, RND3, ROCK2, RTN3, S100A12, S100A9, S100P, SC5D, SCARA3, SCG5, SCGB1D2, SCGB2A1,
SCGN, SELENOP, SGPL1, SI, SLC19A2, SLC2A5, SLC38A1, SLC7A11, SMAD1, SMCO4, SNTB1, SNX7, SORBS1, SORL1, SOX9, SPARCL1, SPOCK1, SPON1, SPRY2, SRD5A1, STAB1, STEAP1, TAX1BP3, TBL1XR1, TF,
TLE2, TM4SF20, TMEM135, TMPRSS3, TPBG, TPD52L1, TPSAB1, TPSB2, TRIB2, TSPYL4, TXNDC9, UBE2C, UBQLN2, UCP2, UGT2B28, VEGFA, VEGFC, VTN, WT1, YWHAB, ZKSCAN1, ZMYM2, ZNF91

Gene set: Nafcilline
